Interleukin-17A_human_smooth muscle_GDS4803_ligand:173
Homo sapiens, Enrichr library Ligand Perturbations from GEO

Study: GDS4803
Set type: genes differentially expressed after treatment with a ligand
Resource: http://www.ncbi.nlm.nih.gov/geo/

Up-regulated or higher (287):
ZNF254 ZNF100 TAGLN RPS27A MED27 ALKBH7 ZNF385D IRAK2 OR3A4P SCARNA13 PLA2G10 RBP1 TTC12 LMCD1 FAM99A ORC4 ELMOD1 HOMER2 SRP19 TRIM14 CXCL6 SLC12A4 SNORA50A MCTS1 EIF1B
ADCY10P1 LOC283788 DTYMK SNORD13 IGFBP5 ZNF487 SYNPO2 ZNF212 MAP1LC3B NFKBIA ERC2-IT1 BAIAP2L1 USP44 ATP5MK NKAIN3 RPS12 CASZ1 SPRR2E ZNF468 SNORA23 SEMA3D PLEKHH1 RAB15 SNORD76 ZFYVE28
LINC00339 MAMDC2 PHACTR2 ZNF652 CYLD F10 SNORD113-4 FAM209A AOPEP SLX9 LRRN3 C5AR2 GBP4 OR2B6 SELPLG MAPDA ZNF675 SCARNA10 LOC388022 SNORD26 SSTR4 LINC02878 SNORD94 ANKRD36BP1 BMF
NFIB SNORA14B USP17L9P RHBG SOFU1 GPER1 MYL12A METTL25 ZNF22 SLITRK1 TNFSF10 IDH2 ECHS1 UQCRH NALCN UPF3A COPS4 KLRC3 BIRC3 ZNF69 LELP1 G2E3 FGD4 FAM230B ANKRA2
PTTG1 TEX30 OR7A17 GCNT4 LINC00311 VSIG4 COX7B ASPN ZC3H12C REM2 DEPP1 MICA POT1 NREP HIVEP1 DCAF8 MIR221 GABARAPL1 USP17L6P CFAP157 MIR455 ANKRD20A19P WFDC3 ALKAL1 MKX
LOC100129534 SELENOK KRT18 TRPC6 RPS26 PROSER2 NEGR1 TAS1R2 HAPLN1 SCARNA9 PSG5 ALDH1A1 ANP32D MIR21 ZNF761 FLJ46010 POLR1H TRAPPC2 C3orf52 C2orf76 DGCR6 RAPH1 ZNF804A OR7E35P LINC00472
ZNF467 LACC1 HRCT1 CEP20 CCDC136 EIF5 MIR1307 LOC157740 ZBTB11-AS1 ZC3H6 PIGF GEMIN6 CNN1 SNORD109A ANGPTL1 ZNF480 APOBEC3G CNOT3 PCDHB1 SNORD116-21 LOC728024 SNORD60 IL12A ID2 CXCL1
GPR37 ZNF77 SNORD28 IER3 YJU2B MAP3K8 FNIP2 ARB2A ZNF799 SNORD3D ZNF595 GTF2E2 TANGO2 LOC441233 LINC02901 USP12 COPS9 ORAI2 SOD2 LOC400707 NFKB2 MAGEL2 KRTAP4-4 IRF1 RASGRP3
SRP14 ZNF28 ZNF429 SNORA80B OLR1 CHORDC1 RC3H1 PDE1C GABPA ZNF321P RRAD CASP4 POLR2G GDPD3 PCDH9 ZBED8L HSD3BP4 MEG3 RASL11A POLR3F ZNF737 ZSCAN31 RNF144B LXN SNORD68
GBA2 HLA-DOB SNORD36A IL22RA1 EMC2 SNORD13P3 CXCL2 ZC3H12A ENAM BHLHA9 RSRP1 ZSCAN5A PTGER1 ANKRD1 NEXN RPL7 CFAP77 DIAPH3 PRM1 SNORD34 ADAM21P1 RELB CCN1 NDUFAB1 NFKBIZ
MTA3 PSG3 SNORD50A MLXIP SPNS1 CEP19 TRAF3 LBH ZNF286A CSF1 LOC440792 SMIM5 SNORD8 ARHGAP11B ZNF503-AS2 BANF2 ARHGAP44 SNORD116-19 TNFAIP3 B3GAT3 PSG4 ZNF273 HTR1A GORAB USP17L2
FGL2 FLJ36000 TPM1 ZNF438 SCUBE3 MTRES1 GPAM CCDC146 DHRS3 KRTAP4-5 IFI27L1 CRYGD

Down-regulated or lower (313):
ACTL8, ADAMTS15, ADAMTS3, ADAMTS4, ADAT3, ADGRE5, AHNAK2, AICDA, AKR1B10, AKR1C2, ALPP, AMN1, ANKRD37, AOX1, APBB3, AREG, ARHGAP42, ARHGAP5-AS1, ARL4A, ARMC1, ARRDC3, ASB12, ASIC2, ASPSCR1, ATF3,
ATL1, ATP1A2, ATP1B3, ATP5PB, AVPI1, BDNF, C11orf96, CA11, CA12, CACNG3, CAMKK1, CCND2, CD274, CDCP1, CDH18, CDON, CH25H, CLDN1, CLEC17A, CLIC5, COL14A1, COQ2, CORO2B, CPXM2, CROCCP3,
CYBB, CYP1B1, CYP2A7P1, DAPK2, DDIT3, DEPDC7, DGAT2, DLG4, DLGAP1-AS1, DLL1, DNAJC27, DPPA3, DUSP5, DYNC1H1, EBF3, EDNRB, EIF1AY, ELF5, EMB, ENPP1, ERFE, ESPNP, ETV3, FAAP100, FABP6,
FAM120C, FAM167A, FAM167A-AS1, FASTKD3, FICD, FIGNL2, FLJ37786, FLJ41327, FOSB, FOSL2, FST, GALNT16, GCNT1, GDF15, GGH, GJB4, GLDC, GLDN, GNAQ, GPAT3, GPCPD1, GPD2, GPR20, GPRC5A, GRAP,
GTSF1L, GYPE, HAS2, HK2, HMCN1, HMGB1, HOXC13, HRH2, HS6ST1, HTR1B, HTR5A, ID1, IGF1R, IGF2R, IGSF9B, IL11, IL12RB1, IL1B, INSYN1, INTS6L, IRGQ, IRS1, ITGA6, ITGA8, ITPRIP,
JAG1, JUND, KCNA7, KCNE1, KIF4B, KIFC1, KLF8, KLHL15, KLRC4-KLRK1, KRT16, KRT17P5, KYNU, LCE5A, LDLR, LIF, LILRA6, LINC01106, LINC01128, LINC01620, LINC01963, LINC02716, LINC02873, LMLN, LOC100034248, LOC100129785,
LOC400590, LOC441204, LOC642980, LOC728323, LOC729603, LRRC3, LYN, MBNL3, MDN1, MEDAG, METRNL, MIR133B, MIS18A, MLC1, MMD, MME, MNT, MPI, MRPL21, MSL3B, MT1X, MT4, MYC, MYCNOS, N4BP3,
NAMPT, NCR3LG1, NEUROG1, NFIL3, NPC1, NPL, NPR1, NPTX2, NR4A1, NR4A2, NR4A3, NT5DC3, PAK3, PAQR5, PAX8-AS1, PCDHB15, PCDHB3, PDE4B, PDE4D, PDGFRL, PEG10, PER1, PGAP2, PGBD5, PGF,
PGM2L1, PI3, PLA2G4C, PLAT, PLAU, PLK1, PLK2, POLD3, POLR3E, POPDC3, PPP2R1B, PRELP, PRICKLE2, PRKDC, PRKN, PRSS3P2, PRSS40A, PTX4, PWWP3B, RAB40AL, RAC1, RAC3, RGS17, RGS2, RHOB,
RHOXF2B, RNF122, RNF183, RNF32-DT, RSPO1, RTN4IP1, SACK1G, SACS, SCML1, SCN1B, SERHL2, SHC4, SIK1, SIK2, SIX1, SLC14A1, SLC16A6, SLC19A2, SLC20A1, SLC22A23, SLC22A31, SLC25A19, SLC2A1, SLC2A3, SLC38A1,
SLC39A11, SLC45A4, SLC5A3, SLC6A15, SLC7A1, SLC7A2, SLC7A5, SLC7A8, SLPI, SMIM29, SNAP25, SNORA80E, SNORD113-3, SNX8, SOCS3, SOWAHC, SOX9, SPANXN1, SPDL1, SPRED2, SPRY2, SPTSSA, ST3GAL5, STC1, SUPT20HL2,
SVIL, SYNE3, SYT14P1, TENM4, TFPI2, TGFBR3, THRSP, TLR6, TM4SF1, TMEM161B, TMEM198, TMEM38B, TNC, TNFRSF21, TSHZ3, TTBK2, TTC9B, TUBA3E, TUBA4A, TVP23C, UBR4, ULBP1, USP36, UTP20, VEGFA,
WDR44, XCL2, ZBTB1, ZBTB20, ZBTB21, ZBTB9, ZDBF2, ZNF16, ZNF331, ZNF417, ZNF485, ZNF547, ZNF667-AS1
